LIN28B
Homo sapiens, Harmonizome dataset CM4AI KOLF21J CRISPRi Gene Perturbation Atlas

lin-28 homolog B (C. elegans). The protein encoded by this gene belongs to the lin-28 family, which is characterized by the presence of a cold-shock domain and a pair of CCHC zinc finger domains. This gene is highly expressed in testis, fetal liver, placenta, and in primary human tumors and cancer cell lines. It is negatively regulated by microRNAs that target sites in the 3' UTR, and overexpression of this gene in primary tumors is linked to the repression of let-7 family of microRNAs and derepression of let-7 targets, which facilitates cellular transformation. [provided by RefSeq, Jun 2012] (NCBI Entrez Gene Database, 389421)

Set type: gene perturbation
Association: gene-gene perturbation associations by differential expression of gene A following perturbation of gene B
Measurement: gene expression by RNA-seq

Increased expression (239):
SEMG1, FAM81B, DQX1, SEPTIN4, DCST1, RNASE4, TRAF3IP3, CXCR5, ANKRD61, PLIN4, IL32, ZNF843, S1PR5, SIX1, TMPPE, APOL6, ZNF831, PARP3, SPATA31H1, GABRD, MYO16, RERGL, IHO1, ACOT12, NMBR,
FMO1, SIRPB2, NPSR1, ZNF560, SLC35G6, TMEM176B, HORMAD1, CELF6, OR51G2, SERPINA11, ADGRE3, HSD3B7, LILRB5, CCDC38, PGAM2, LONRF2, NPIPA8, NAA11, SLC37A2, BMP3, LGALS4, CLCN1, KYNU, UMODL1, SIGLEC1,
OTUD6A, STRA8, CXCL1, GNAT2, MROH2B, KCNE1, PPP2R3C, UBA7, HLA-DPA1, FGD2, SPMIP10, CCDC198, NIBAN3, CCDC9B, SQOR, NECTIN4, PSPN, UNC93A, CCER2, G6PC1, RTL9, DIPK1C, OR56B2, LY6S, H3-7,
SMIM43, MEIOSIN, CFAP206, DUSP29, MPIG6B, PROC, MIOX, CNTN6, TNFSF13B, RHOXF2, KLHL35, HNF4A, GJA9, TMEM212, LAPTM5, ABCC9, MAGEB1, SLPI, C1orf162, LTB, SOAT2, GDF7, GPR85, OOSP1, NPFF,
ADGRG1, HAPLN2, CARD18, ASGR2, KISS1, LRRC32, B4GALNT2, GPR12, GBA3, BOLL, TP63, CD177, NUTM2F, LYZ, CFH, FUT5, FGF17, CISH, CD27, TRPM8, KCNK7, SLA2, ENTPD8, CGB7, CGB2,
CLEC4C, P2RX2, GOLGA8J, ANKRD20A1, CYSLTR1, AQP4, ASTL, FGR, CCDC185, SCNN1D, OXGR1, TTLL10, CD86, FOXP3, PRR22, HIC1, ASCL5, PNLDC1, PLA2G2C, ICAM4, TPH1, FAM161B, GRM6, BTBD16, PFKFB1,
FOXG1, OSR1, ESPNL, RGS8, NLRP9, WNT4, ARGFX, SPACA3, PADI3, ADAM18, MAS1, CSF1R, POU4F1, HTR1E, VSTM5, TMEM121B, SLC30A3, CTNNA1, SFT2D2, NEK1, PEX11B, BARD1, ARMC8, NDUFA1, KDM3B,
FAU, TANK, TFF3, ASCL1, PLK5, ADAT1, GET1, LGALS8, ZNF446, RAB35, TRNT1, MFAP4, MAMDC4, SLC4A9, RBBP6, TMEM139, NUP58, STX2, EFCAB9, EPHA7, QPRT, IFI35, API5, TENT5C, A4GALT,
CNTFR, CNTN5, RUMY3, CDHR2, TTN, KCNG2, ADARB1, TONSL, TSFM, ATP10D, RNF215, ETFDH, ARFGEF1, HTT, ALDH4A1, JAKMIP3, LMO7, NMRAL1, NBAS, DSE, GRIK2, ATXN7L3B, ZFAND4, FSD1L, JCAD,
RBL1, BPHL, SHC3, CNFN, CCDC102A, DAZAP2, NARS2, RASA2, RNF34, CD72, C1QTNF12, CREB1, PAQR7, GDF5

Decreased expression (114):
BTBD17, LMOD1, FYB2, PEX11G, TMT1A, OTOG, AHSP, EFEMP2, BTBD18, SNAI2, HIGD1B, IFI27, ZBBX, PKP1, KMO, CLC, TLDC2, GSTT2, LYSET, BGN, ACTA2, REP15, CFAP144, PRB3, FGF23,
ATG9B, LCN15, HIPK4, CRYGN, GABRB1, CEBPA, MEIS1, MAP6, CHRNA9, SLC38A3, C6orf163, GFY, CFAP126, CTXN2, CITED1, RASA4, ERVV-2, TRIM47, TYW1, NDUFS2, ALAD, HEBP1, LRP2, CACNB3, SLC15A2,
LRFN1, ZC3H12A, GLT8D1, ZCCHC17, COL21A1, PGK1, IRAK2, PARP9, ACOT13, SLC10A1, CCNP, LGALS3, TSPAN9, TPR, ABCE1, GPRIN2, ZNF502, DAPK1, SMC6, GK5, STYK1, KNOP1, ARMC9, B3GALNT1, ZNF692,
MED11, ABI3, SF3B2, RPL23, FABP3, NXN, USP25, ZFP36L2, CDH4, PRPF39, POLR2F, LSM5, LIN28B, ARHGAP1, MYOZ3, MRAS, UFM1, SLC7A7, H2AC21, CCDC124, NUP42, TMEM200C, UAP1L1, CEACAM19, ART3,
JADE2, PPP2R5D, AFF3, CELSR2, SNX6, SGO1, RNASEH2C, RPS9, TIMM9, POP4, SEPTIN7, PIP4K2C, GPR143, DCUN1D1
